Organism: Homo sapiens
Source: Enrichr library L1000 Kinase and GPCR Perturbations
Set type: genes differentially expressed after knockdown, knockout, mutation or overexpression of the named gene
Resource: https://clue.io/

Up-regulated or higher (300):
XYLB, NSG2, RAVER2, ZNF460, PLA2R1, CRTC1, KCNE1, MCFD2, FGF6, SRRT, IGLV6-57, RASSF8, MAPK4, KDM4A, JAK3, SRF, TRPC7, FBXO22, HUWE1, STX16, ZNF197, IGHV5-78, SPR, IMPG2, MIF,
SLC9A3, OLIG2, TRPV5, ATG4B, GPR162, GRIK4, AFAP1, FLJ11710, TMC7, GLCE, RRH, GUCY1B2, CLK3, FSCN2, PDE6B, DLG4, PTGER3, KLF8, GCM1, DPY19L1P1, DMC1, CHD4, CDX2, CNTN5, BTN2A3P,
SLC25A42, ZBTB33, ZNF550, CLDN11, ACTL6B, TCF25, SLC22A17, ZNF355P, BRSK2, BCAN, TMEM8B, XCR1, TGOLN2, TRIP6, ATXN2L, ARSD, GARNL3, SUPT7L, DAB1, LINC03124, CACNB2, CDKL5, UPF3A, H3C1, NDUFB8,
MAPK8IP1, PF4V1, SH2B1, LINC00472, RRAGB, MC2R, MYBBP1A, SYT13, CACNG5, RAB40A, ZNF276, TAS2R16, RXFP3, SLITRK2, EXOG, MINK1, RTCA, KXD1, AIRE, BOK, H2AC4, EIF5A2, DPYSL4, CLSPN, TAOK2,
KIR2DS1, CADM4, KCNJ10, ABCA11P, NKX6-1, FABP2, PEX5, NF1, ZMYM6, URB1, ASPHD1, GAS8-AS1, DST, FLT4, PDE6H, MSI1, ANKRD36BP2, H4C2, MYEF2, B3GNT1, RFXAP, OGA, USP49, ARMCX4, NIN,
CDK13, SLIT1, AP4E1, RBM26, GLRA1, H2BC3, ARL2BP, RADX, DCAF4, KLHL25, SCIN, OTOF, DTX2P1-UPK3BP1-PMS2P11, CYLC1, POLM, HERC2, PTPRS, LIM2, TLL2, LAMB4, POGLUT1, MLLT10, TIAM1, TRPC4, PLEKHH3,
PARP3, APC2, OR2H2, PHLPP2, NCOR2, DPP3, TRBC2, LZTR1, IDUA, DNAJC6, MAT2A, SIK2, DCAKD, LOC441601, ZNF780B, SEZ6L, KCNG1, LATS1, SAA3P, MAU2, RPL7, CDH20, PDCD6, EXTL1, VPS39,
SP3P, RPS27A, HOXD9, TIGD6, BRINP2, SETDB1, NKAIN1, ZDHHC17, NME1, ANGEL1, SLC9A5, CRYBB2P1, AGGF1, GHSR, ANGPTL8, NHLH2, GCM2, LOC729799, SEMA4F, MAGEB3, NXPE3, VAX2, FER1L4, CAMK4, PARP6,
TRIM10, APBB1, FGF23, COL19A1, TECTA, C14orf93, ZNF75D, CDK10, LOC100287387, HMX1, NDUFAF5, NFKB2, GPR50, GYPE, ONECUT1, IFNA10, NOS1AP, RRN3P1, USP29, GRID2, KCNG2, GDF5, KIAA1661, SLC6A13, NIPAL3,
PTH, RAC2, ZNF507, GPR85, MEAK7, SIGLEC8, MLXIP, DELEC1, PURG, IQSEC3, KIAA0408, GNAT1, ZKSCAN7, SLC12A9, POU3F3, H4C13, DTX3, MAP2K5, ANKRD26, CROCCP3, BTN2A2, LARGE1, DISC1, ANKS1B, BTRC,
MBTPS1, SULT4A1, TBC1D22B, MSH6, CABP2, TUBG2, MMP16, LFNG, PDZD7, TSPAN2, ZNF23, LCMT2, GABRA3, HPS1, BRWD1, STMN3, ZNF484, CACNA1G, MAMLD1, EDA, ERCC2, FGF12, ABCC10, YIPF4, GLRA3,
CCT6B, H2AC15, PCDHGC3, TRAPPC12, ZNF280D, GRM7, LOC100130354, GSC2, RFPL1S, SYP, VSX1, SLC8A1, MAPK8IP2, ZNF234, FNBP4, ZNF3, ZXDB, ZNF286A, ZNF343, PRO2964, ILF3, VPS13C, KHDC4, SCAND2P, EXOC7

Down-regulated or lower (300):
G6PC2 C1orf159 FNDC11 CCDC86 SLC35H1 DDR1-DT COX10 ESRRB KLHL18 ATP2B3 CASZ1 COQ7 PRDM16 LY6G5C MRTFA CEP85 MEGF9 NR6A1 GOLGA2P5 CCDC30 ONECUT2 OVOL2 ACTL7A PDCL BRAF
NMT1 ZC3H7B LINC01711 XAB2 HABP4 PLAAT2 MUSK SEC14L3 PPARD EFR3B ARHGEF26 TAB1 OR11A1 SPN OR10C1 TBX6 ZNF639 CELA2A PDGFB ADRA1B GJA8 DNAJC28 ADAM5 LENEP ARF6
CFAP74 PLA2G3 PKD2L1 SIRT6 GNG13 SP2 SBNO1 HFE ATAD5 ADRB1 GPR107 BAIAP2L2 L2HGDH TIMM44 OCLM TRD ZNF280B CDC25C PMFBP1 PPCDC TNR NCAPH2 UBTD1 BTBD7 DNAJC8
MIP GP6 DBF4B TOP3A GCNT4 ACRV1 RPA2 SH3GL1 ZC2HC1C MFAP1 NUP62CL ATXN3L MASP2 LILRP2 ADGRG3 STXBP6 ABCA7 RGS6 MYO3A PLAC4 ADM2 TEX13B TOX4 HSD17B3 CDK5RAP2
HOXC8 CHRNA2 TRAF2 ZNF287 TEDAR TBL3 CENPF ALLC TSKS RDH8 NOP14-AS1 ZNF335 GAS2L1 PRSS23 NTSR1 RARA LRRC23 GEMIN7 FAM76A TSSK2 ATP11A CCHCR1 MRPL52 TEX28 PDE1B
GPR31 KSR1 ADGRE3 TNP2 CENPM PHEX ALX4 LGALS14 GFER LOC100288594 TCP10L PRMT2IP FLJ20712 ADAMTS7 NUDT7 GMEB1 TMSB4Y OPRM1 TBL1Y H3C8 RNF31 ALOXE3 FASTKD2 SUV39H1 GUCA1B
ECE1 PTGER1 NUP188 MYNN TUBB7P PHC3 ADAM3A MADCAM1 SKP1 BRDT SLC45A2 TRMO SNW1 THAP3 CHMP4A AUNIP NOCT IKBKG TLR6 KCNV2 OSM GPR27 RABL6 LINC01565 AP4S1
FANCA NLRX1 EFCAB6 CSNK1A1 ELF2 SLC15A1 BMP8B ACKR5 NOS1 ZNF384 MRPL28 CXCR1 ODAD2 MTMR8 KIR3DX1 PLSCR2 INO80D OSGIN2 GJB1 RREB1 SLC25A23 ADNP2 HRH2 ZNF174 RAD51
QRICH1 NFKBIB NEUROD4 KLHL29 PCYT1B TUBA8 RPS29 MATN1 RHBG ZDHHC18 RIBC2 IBA57 LZTS1 PFKFB1 HES2 HROB KRT85 HOXC13 SSX5 KIF25 DDX28 PRLH C14ORF56 ELL MYH15
DUS2 ATP6V0A2 P2RY6 OR7E19P DOCK6 OR7E156P SAFB2 MPL KRT24 ZBTB7C KLF17P1 CFAP46 ARHGAP26 BRD7P3 CCNJL OAZ3 AGFG2 RRP15 AOC2 RBMY2FP INSL6 DAG1 PRDM8 WNT7A GSN-AS1
NCR1 GBX1 ACSM1 HTR4 SNRNP35 ACTR5 NOX3 GADD45GIP1 ATXN8OS SCNN1G ZNF205-AS1 RGS9 EYA3 PSORS1C2 ATG10 CYP2A7P1 JPT2 ANKHD1 TUB H2AP HTR1A CATSPERG KCNJ14 C1orf35 CRYBG2
SOX30 DOCK5 KRT33B KLK14 MTNR1A PKMYT1 IBSP YJU2 TRAIP IARS2 THOC6 NEU3 STRN3 P2RX2 RAB7A OR12D2 C8ORF60 IL17RC BAIAP3 ABCB11 LOC100287483 SPEF1 RUNX2 ZNF468 SSTR1

Gene list: STK38L knockdown 96h A549
